Gene list: Bortezomib_NCI-H23
Species: Homo sapiens
Database: Harmonizome dataset Tahoe Therapeutics Tahoe 100M Perturbation Atlas
Description: Bortezomib perturbation in NCI-H23 cell line (Tahoe Therapeutics)
Set type: drug perturbation
Association: gene-drug perturbation associations by differential expression of gene following drug perturbation
Measurement: gene expression by RNA-seq

Increased expression (100):
HSPA1A, HSP90AB1, HSP90AA1, HSPA1B, AKAP12, UBC, LRPPRC, BIRC6, HSPA5, DST, ERRFI1, GRAMD1B, TPM3, YBX3, ERC1, CSDE1, HSPA8, TXNRD1, HSPH1, PRKDC, MACF1, ITPR2, PDE4D, UBR3, SPTBN1,
EEF2, SLC2A3, DYNC1H1, HSPD1, KTN1, PSMD14, MAP1B, TAX1BP1, HNRNPA2B1, VCP, TRIP12, OSMR, EXOC4, JMJD1C, ERO1A, ZFAND3, AAK1, UBR4, CANX, MTHFD1L, LARP4, VMP1, PTK2, PPP6R3, SPATS2,
KIF1B, SLMAP, ATF6, HNRNPU, KDM2A, KIF1A, MAP4, MKLN1, CHCHD3, FKBP4, RPTOR, PSMD12, NBAS, EEF1A1, CLTC, PSMD1, PSME4, NIPBL, CSNK1A1, CLIP1, IGF1R, ATP2C1, XPO1, FXR1, EXOC6B,
DDX5, MYH9, TPI1, USP14, CDKAL1, DNAJC5, ASAP1, NCKAP1, ZFC3H1, YWHAZ, PTPN11, KPNA4, PPME1, SCD, GBE1, NCOR1, AFF4, VPS53, FAF1, HSPA4, KCMF1, STARD7, CAMTA1, TAS2R14, SEMA3C

Decreased expression (100):
GAPDH PTMA TMSB10 RPL35A VIM EGR1 RPL37A MCL1 RPS8 MT2A HSPA6 RPS3 TPT1 RPL31 RPS29 RPLP1 HLA-B FTL RPS24 RPL38 RPS15 RPS6 RPS19 RPL34 RPS27A
MYL12B WSB1 RPS27 RPS13 RPL9 IFI6 RPS21 RPL26 RPS10 RPLP2 MYL12A RPL5 RPL11 RPS14 RPL19 RPL36 S100A6 RPS25 ZBTB20 WNT2B RPL28 RPS16 RPS12 ACTG1 RPLP0
MORF4L2 RPL23 GFPT1 RPL7A RPS23 IER3 HELZ2 NABP1 RPL13A RPL12 PNISR HSP90B1 LOC102724023 RPL36A PFN1 RPL37 PPDPF SLC25A37 RPL27 POTEF SMURF2 SMC4 HMGA1 PTPRF RPL15
EIF1 WASF2 SLC38A2 DEK PTP4A2 RPL8 MT1E GNAS SLC25A3 H3-3B RPS17 SPRED2 COX4I1 S100A11 NTSR1 TOMM7 RCC1 VDAC1 UQCRB ATP5F1E COX7A2 EIF5B SLC25A36 ARPC2 FBXO11
